# BRD-K21025364_NVP-TAE226_HEPG2_24_h_3.33_um

Organism: Homo sapiens
Source: Harmonizome dataset LINCS L1000 CMAP Signatures of Differentially Expressed Genes for Small Molecules
Set type: small molecule perturbation
Association: gene-small molecule associations by differential expression of gene following small molecule perturbation
Measurement: gene expression by L1000 assay

Increased expression (56):
- NQO1 (NAD(P)H quinone dehydrogenase 1)
- NNMT (nicotinamide N-methyltransferase)
- PRAME (PRAME nuclear receptor transcriptional regulator)
- CEACAM5 (CEA cell adhesion molecule 5)
- CBS (cystathionine beta-synthase)
- CERS6 (ceramide synthase 6)
- FABP1 (fatty acid binding protein 1)
- HDGFL3 (HDGF like 3)
- STC2 (stanniocalcin 2)
- KIAA0485
- EPB41L3 (erythrocyte membrane protein band 4.1 like 3)
- LOX (lysyl oxidase)
- ERBB3 (erb-b2 receptor tyrosine kinase 3)
- RBKS (ribokinase)
- CXCL5 (C-X-C motif chemokine ligand 5)
- PLSCR4 (phospholipid scramblase 4)
- PTX3 (pentraxin 3)
- 1060P11.3
- SERPINB9 (serpin family B member 9)
- BEX3 (brain expressed X-linked 3)
- PDZK1IP1 (PDZK1 interacting protein 1)
- AKR1C3 (aldo-keto reductase family 1 member C3)
- TMEM140 (transmembrane protein 140)
- FOXN3 (forkhead box N3)
- TWF2 (twinfilin actin binding protein 2)
- CCNG1 (cyclin G1)
- RGS10 (regulator of G protein signaling 10)
- SULT1C2 (sulfotransferase family 1C member 2)
- HADHA (hydroxyacyl-CoA dehydrogenase trifunctional multienzyme complex subunit alpha)
- PDZK1 (PDZ domain containing 1)
- SULT1A1 (sulfotransferase family 1A member 1)
- NIPSNAP1 (nipsnap homolog 1)
- ACOX2 (acyl-CoA oxidase 2)
- MTHFD2 (methylenetetrahydrofolate dehydrogenase (NADP+ dependent) 2, methenyltetrahydrofolate cyclohydrolase)
- GOLGA8B (golgin A8 family member B)
- SLC7A11 (solute carrier family 7 member 11)
- SLC7A1 (solute carrier family 7 member 1)
- MTSS1 (MTSS I-BAR domain containing 1)
- TF (transferrin)
- GDPD5 (glycerophosphodiester phosphodiesterase domain containing 5)
- ZNF91 (zinc finger protein 91)
- AKR1B10 (aldo-keto reductase family 1 member B10)
- MAP1B (microtubule associated protein 1B)
- GOLM1 (golgi membrane protein 1)
- HSD17B11 (hydroxysteroid 17-beta dehydrogenase 11)
- ANKRD28 (ankyrin repeat domain 28)
- PCK2 (phosphoenolpyruvate carboxykinase 2, mitochondrial)
- TSPAN6 (tetraspanin 6)
- PHGDH (phosphoglycerate dehydrogenase)
- HMGCS2 (3-hydroxy-3-methylglutaryl-CoA synthase 2)
- MINDY1 (MINDY lysine 48 deubiquitinase 1)
- MARCHF3 (membrane associated ring-CH-type finger 3)
- BDH1 (3-hydroxybutyrate dehydrogenase 1)
- CPD (carboxypeptidase D)
- GOLGA8A (golgin A8 family member A)
- MME (membrane metalloendopeptidase)

Decreased expression (55):
- ANXA3 (annexin A3)
- CADM1 (cell adhesion molecule 1)
- CCNA2 (cyclin A2)
- CD24 (CD24 molecule)
- CD59 (CD59 molecule (CD59 blood group))
- CDC20 (cell division cycle 20)
- CDK1 (cyclin dependent kinase 1)
- CKS2 (CDC28 protein kinase regulatory subunit 2)
- CLU (clusterin)
- COL4A6 (collagen type IV alpha 6 chain)
- CRELD2 (CRELD disulfide isomerase 2)
- DHRS2 (dehydrogenase/reductase 2)
- DKK1 (dickkopf Wnt signaling pathway inhibitor 1)
- DNAJC9 (DnaJ heat shock protein family (Hsp40) member C9)
- DUSP5 (dual specificity phosphatase 5)
- EFNB2 (ephrin B2)
- F3 (coagulation factor III, tissue factor)
- FEN1 (flap structure-specific endonuclease 1)
- FOSL1 (FOS like 1, AP-1 transcription factor subunit)
- GPRC5A (G protein-coupled receptor class C group 5 member A)
- H2AX (H2A.X variant histone)
- IDI1 (isopentenyl-diphosphate delta isomerase 1)
- IER3 (immediate early response 3)
- IGFBP7 (insulin like growth factor binding protein 7)
- KHDRBS3 (KH RNA binding domain containing, signal transduction associated 3)
- KLK5 (kallikrein related peptidase 5)
- LMO4 (LIM domain only 4)
- LOXL1 (lysyl oxidase like 1)
- LUM (lumican)
- MCAM (melanoma cell adhesion molecule)
- MELK (maternal embryonic leucine zipper kinase)
- NR1H2 (nuclear receptor subfamily 1 group H member 2)
- ODC1 (ornithine decarboxylase 1)
- PNP (purine nucleoside phosphorylase)
- S100A2 (S100 calcium binding protein A2)
- S100A6 (S100 calcium binding protein A6)
- SIK1 (salt inducible kinase 1)
- SMC4 (structural maintenance of chromosomes 4)
- SOX4 (SRY-box transcription factor 4)
- STMN1 (stathmin 1)
- TAGLN2 (transgelin 2)
- TNFRSF21 (TNF receptor superfamily member 21)
- TPPP3 (tubulin polymerization promoting protein family member 3)
- TPSAB1 (tryptase alpha/beta 1)
- TPSB2 (tryptase beta 2)
- TRIP13 (thyroid hormone receptor interactor 13)
- TSPAN13 (tetraspanin 13)
- TUBA4A (tubulin alpha 4a)
- TUBB2A (tubulin beta 2A class IIa)
- TUBB3 (tubulin beta 3 class III)
- TUBB4B (tubulin beta 4B class IVb)
- TYMS (thymidylate synthetase)
- VTCN1 (V-set domain containing T cell activation inhibitor 1)
- YWHAE (tyrosine 3-monooxygenase/tryptophan 5-monooxygenase activation protein epsilon)
- ZWINT (ZW10 interacting kinetochore protein)
